Response to IFNgamma in a Fitm2 mutant background in RenCa, Mutation: FITM2 (ETG228859) KO|IFNgamma 10.0 ng/mL
Mus musculus, BioGRID ORCS

Genes with a positive Z-score confer increased proliferation in response to IFN-gamma upon KO, genes with a negative Z-score confer reduced proliferation in response to IFN-gamma upon KO

Cells: RenCa (Mouse kidney carcinoma cell)
Setup: Cytokine exposure, 15 Days, Mutation: FITM2 (ETG228859) KO|IFNgamma 10.0 ng/mL
Phenotype: cell proliferation
Library: mTKO (mouseTKO) (CRISPRn, knockout, Cas9)
Format: Pool, positive and negative selection
Genes scored: 19059
Analysis: DrugZ
Hit criterion: Score.3 (FDR) < 0.05 OR Score.5 (FDR) < 0.05
Study: Lawson KA (2020), PMID 32968282

Hits (931):
Trim32, Socs1, Ube2n, Zfp148, Bcl2l1, Cers2, Cnot9, Pdcd6ip, Parp10, Chmp2a, Dnajc13, Tmbim6, Eloc, Gtf2b, Atp5mf, Rps3, Cox7b, Snrpd2, Atp5f1c, Mgat1, Spc25, Rps12, Kansl3, Mdn1, Sdad1,
Ddx54, Cct4, Polr2f, Dpagt1, Rpl13a, Rpl7a, Cct7, Lars1, Rpn2, Ppan, Las1l, Rps25, Snrpe, Fam32a, Cd59a, Eif2b5, Lsm4, Ints8, Lamtor5, Rtf1, Tfip11, Supt6, Yars1, Ndufa6, Mtrex,
Naa50, Cript, Timm17a, Nsun4, Bub3, Atg5, Pgap2, Mrpl40, Med28, Snw1, Ndufaf6, Dph5, Rps8, Eif3i, Rtraf, Gins3, Pigl, Phb1, Eprs1, Lsm3, Rps13, Orc1, Dpm3, Wdr36, Rbbp4,
Mtif3, Gemin2, Higd2a, Thoc6, Bola3, Sgms1, Gle1, Pabpn1, Pole2, Polr2h, Cdc123, Nol9, Wdr26, Uri1, Ndufaf7, Iscu, Srrm1, Haus7, Usp36, Nedd8, Ndufb10, Polr1f, Polr1g, Elp2, Hnrnpu,
Syvn1, Mrps17, Lamtor3, Atg7, Gabarapl2, St3gal6, Taf6l, Coq3, Lsg1, Lcmt1, Eif4e, Smarca5, Actr5, Afg3l1, Tprkb, Aldoa, Bnip1, Thap11, Yrdc, Ssbp1, Micos13, Cmpk1, Slc25a3, Rps2, Osgep,
Amd1, Immt, Mtr, Nup205, Iars1, Sugt1, Cstf2, Mrpl30, Tti1, Imp4, Snip1, Mrps33, Utp18, Znhit2, Nars1, Sae1, Csk, Tnpo3, Cfap20, LTO1, Mars1, Gne, Hgs, Taf2, Srsf1,
Zwilch, Med14, Trappc11, Chd8, Sf3b4, Metap2, Actr10, Tfb2m, Dmac2, Eif5a, Pdss1, Pggt1b, Bccip, Eif4a1, Spout1, Alg8, Srsf2, Ciao2b, Med27, Ncbp1, Pdrg1, Dctn4, Pola2, Zbtb35, Rbm14,
Rpn1, Isca2, Taf5, Ddx1, Akirin2, Timm29, Cog6, Ints13, Hnf1b, Prpf8, Ddb1, Tcp1, Rpl23, Mre11a, Ndufa3, Mrpl32, Mrps23, Ric1, Gfer, Zbtb7a, Pex1, Aamp, Coa7, Cops2, Ccnf,
Ndufc2, Rsl1d1, Nup43, Heatr3, Rnasek, Ctnnbl1, Bap1, Brms1, Ndufs1, Nmd3, Ccnc, Ndufaf3, Polr3a, Cenatac, Ndufa11, Med26, 2310011J03Rik, Imp3, Tada2b, Atg16l1, Hccs, Ints1, Fsaf1, Mrps28, Atp1a1,
Eif2b2, Tsen2, Coa3, Cdk12, Med13, Znhit3, Sp3, Sdhb, Psmd4, Rtn4ip1, Cct5, Nol7, Guk1, Nop2, Vps51, U2af2, Riok1, Tada3, Pet100, BC005624, Aatf, Wdr3, Gins4, Ppil2, Slc7a6os,
Eif3b, Ptbp1, Rbm19, Ddost, Nudcd3, Kars1, Ak6, Gtf2h1, Snrpg, Tmem70, Eif3g, Dhodh, Wac, Coasy, Ndufa8, Vbp1, Ndufb6, Gtf2a2, Ndufaf1, Rnpc3, Rps16, Sem1, Timm22, Dctn6, Dad1,
Rbbp6, Rpp25l, Cfdp1, Mrpl50, Vps52, Flvcr1, Exosc4, Mims1, Meaf6, Gbp2, Emc7, Nfrkb, Ube2g2, Eipr1, Yeats2, Zc3h18, Tbca, Tango6, Uqcrb, Ddx21, Ipo7, Haus3, Ino80, Rad9a, Cenpm,
Hcfc1, Mis18bp1, Coq4, Ogt, Gatc, Mrpl54, Acad9, Ints11, Orc4, Stoml2, Txn1, Triap1, Rngtt, Myc, Sf1, Coa5, Mcm2, Coq5, Brd8, Rae1, Med10, Gspt1, Oxsr1, Vps53, Nono,
Ctu2, Eny2, Cox4i1, Ddx18, Adrm1, Rock1, Nop10, Rps5, Dnaja3, Ndufb11, Fpgs, Lamtor4, Ppp1r7, Gosr1, Ranbp3, Ndufv1, Dhx37, Mrps9, Isg20l2, Tmem41b, Med17, Mrpl14, Mms22l, Mrps18b, Ltv1,
Polr2m, Ppwd1, Rragc, Urm1, Afg2a, Haus1, Wdr46, Ndufa2, Ccdc12, Smc3, Mtg1, Ecsit, Emc4, Cdipt, Top1, Haus4, Ss18l2, Mocs3, Ndufs5, Ankrd49, Yme1l1, Prorp, Rheb, Dlst, Exosc1,
Vps16, Mis18a, Nae1, Polr3e, Tsen34, Ash2l, Ptcd1, Atg12, Prkra, Slc2a1, Gapdh, Nufip1, Pgs1, Sco1, Nup42, Twnk, Mrps7, Tpi1, Micu1, Vps29, Rabggta, Ipo13, Mrm2, Chchd1, Hnrnpc,
Yeats4, Fis1, Ddx24, Adsl, Rptor, Cops6, Taf10, Pwp1, Tubb5, Abcb7, Rrp12, Thoc3, Rps7, Exosc3, Sdhd, Csnk2b, Afg3l2, Pmf1, Trim28, Denr, Vps54, Pgk1, Gemin7, Cox15, Urb2,
Zcchc7, Srp72, Ppp2ca, Elp1, Tada2a, Eif3h, Bcap31, Taf1b, Med6, Zpr1, Bud23, Nrdc, Znhit6, Nat10, Ddx55, Supv3l1, Tardbp, Setd1b, Prpf19, Cct3, Tafazzin, Lsm11, Wdr75, Ndufb9, Lyrm4,
Med11, Htatsf1, Gadd45gip1, Smndc1, Pop1, Yae1d1, Polr1a, Gemin4, Cox10, Rars2, Eif1ad, Ppil4, Pmpcb, Kdelr2, Coq6, Ascc2, Bysl, Ppp1r15b, Rnf20, Tmem208, Med8, Nelfb, Clasrp, Ndufaf5, Mrpl45,
Mrpl16, Mrpl24, Kri1, Telo2, Stx18, Flad1, Fdxr, Pdss2, Fnta, Elp4, Heatr1, Pfdn5, Eif6, Spcs3, Polr3c, Ndufaf4, Fdx2, Atp5f1b, Strap, Cenpa, Ttf1, Ddx51, Cox5a, Mrps18c, Gpn3,
Caml, Hemk2, Gpn2, Cox11, Mrpl13, Aurkaip1, Ndufa13, Pgd, E4f1, Dmap1, Slc25a26, Tubg1, Hira, Gtf3c4, Cstf3, Rars1, Nxf1, Isy1, Ctr9, Gnl3l, Pfas, Fbl, Sars2, Sdha, Mrpl19,
Ncbp2, Hsd17b10, Tefm, Huwe1, Samm50, Nob1, Ddx47, Cox6c, Pop5, Fastkd5, Pdcd11, Ybey, Irf1, Cog7, Gps1, Trub2, Mrpl28, Pfdn2, Ddx52, Nop58, Cyc1, Tbce, Coq2, Rfc5, Taf11,
Rfc3, Cdk7, Psmg3, Chaf1b, Snrnp25, Mcmbp, Cfap298, Rtcb, Eif2b3, Seh1l, Rpusd4, Emc1, Vmp1, Nom1, Cenpn, Scap, Ttc4, Dctn5, Lars2, Eef1g, Coa6, H2az1, Trmt61a, Snrpa, Nol10,
Ccnh, Tbcd, Mrps16, Gfpt1, Gtf3c3, Lonp1, Mtg2, Toe1, Lamtor2, Atp5pb, Tent4b, Mrpl33, Mrpl42, Cmas, Dync1h1, Dcaf13, Rcc1l, Dhx9, Mrps26, Slc33a1, Exosc7, Pno1, Malsu1, Hscb, Med31,
Mrpl39, Mrps18a, Wdr18, Hars1, Mkrn2, Eif2b4, Tsfm, Coq8b, Ndufab1, Med22, Tmem258, Cdk9, Ndufs2, Mrpl3, Cdc73, Gmppb, Utp6, Wdr55, Ppa2, Actl6a, Nfs1, Rtf2, Trmu, Mrpl35, Timm44,
Polg, Mrps6, Mrps35, Mphosph10, Tma16, Haus5, Nol6, C1d, Oip5, Taf13, Nubp1, Trir, Orc5, Mrpl15, Mrpl27, Rabggtb, Pnpt1, Etf1, Lsm8, Rbbp5, Luc7l3, Mterf3, Rrp36, Romo1, Mtrf1l,
Cops3, Ddx28, Polrmt, Cox19, Cog5, Psmd13, Coq7, Mphosph6, Ttc1, Aifm1, Taf1a, Gfm1, Pop4, Get3, Ctps1, Nars2, Dnm1l, Nudc, Nubp2, Med20, Trmt6, Nop9, Krr1, Exosc10, Exosc5,
Eral1, Pprc1, Pop7, Snapc3, Timm13, Cpsf6, Hnrnpl, Mrps22, Mtpap, Naa20, Iars2, Eif3m, Gmps, Tars2, Mtif2, Glrx5, Wdr25, Ercc2, Abt1, Ppp1r11, Zfp407, Slc30a9, Exosc9, Cops4, Cnot3,
Dap3, Dhfr, Mrps10, Mrpl36, Utp15, Mrpl52, Clns1a, Mrpl34, Mrpl22, Dbr1, Utp11, Get1, Naf1, Cops5, Thoc2, Impdh2, Trmt10c, Mrpl49, Mrps34, Uxt, Ppp1r10, Gart, Urb1, Cinp, Mybbp1a,
Dimt1, Exosc2, Wdr1, Tsr1, Umps, Prpf38b, Mms19, Exosc8, Rbm25, Actr6, Mrps14, Mrpl11, Dohh, Cox16, Mrpl46, Mrpl55, Rint1, Mrpl51, Cox6b1, Rnf40, Tbl3, Ogdh, Rft1, Cstf1, Naa15,
Qrsl1, Taf1c, Nhp2, Ddx49, Rnmt, Uqcrc2, Mrps5, Slc35b1, Arl2, Ipo11, Tut1, Pgm3, Mrps12, Cad, Mrpl47, Snrnp40, Rack1, Polg2, Snupn, Polr3k, Mthfd1, Wdr5, Cox20, Psmg4, Uqcrc1,
Dhps, Mrpl43, Bms1, Uqcrfs1, Ptcd3, Mrps27, Emc2, Nrf1, Tfb1m, Mrpl21, Wdr77, Lsm2, Tamm41, Mrpl48, Crls1, Snapc5, Gnb1l, Atpaf2, Arfrp1, Tbcb, Dkc1, Erh, Nol11, Fxn, Pwp2,
Mrpl17, Fcf1, Gtf2h2, Zbtb8os, Rpp30, Pafah1b1, Mrpl23, Top3a, Efl1, Rpl28, Mrps25, Ddx20, Rps14, Naa25, Alg14, Ythdc1, Supt4a, Aasdhppt, Mrpl41, Mrpl38, Mrpl57, Dis3, Hus1, Mrps2, Pak1ip1,
Mrpl18, Slc35a1, Vars2, Alg2, Mrpl37, Trmt112, Emc3, Mrps24, Gtf2h3, Ndor1, Med12, Mrps11, Eif5, Mrpl44, Ppat, Elac2, Mrps15, Ngdn, Mrps21, Txnl4b, Stat1, Rcl1, Mettl16, Pmvk, Ggps1,
Rpia, Sart3, Dnaaf5, Cdc37, Gtf3c5, Pelo, Lsm7, Trnt1, Tufm, Gatb, Grwd1, Pars2, Ifngr2, Emc6, Mrps30, Sys1, Sod2, Letm1, Dars2, Mtor, Thap12, Cmtr1, Tsen54, Ttc27, Emg1,
Sod1, Nudt21, Timm50, Ppa1, Trmt5, Dhx33, Tti2, Utp4, Rpp40, Uqcr10, Ciao1, Alg1, Aars2, Hars2, Ddx10, Wars2, Chordc1, Mars2, Rpp38, Cars2, Rfk, Dnlz, Mvk, Mfn1, Sbds,
Ifngr1, Atic, Mrpl20, Pyroxd1, Ppp4c, Rpp21, Utp23, Gemin6, Tsr2, Wdr82, Fars2, Atad3a, Mrpl4, Skic8, Uqcrq, Ears2, Jak2, Shq1, Mrpl12, Jak1, Paics, Yars2, Dolk, Hspd1, Wdr73,
Hyou1, Bcs1l, Ptar1, Prmt5, Thg1l, Ssu72
